Gene list: BRD-K00384875
Species: Homo sapiens
Database: Harmonizome dataset LINCS L1000 CMAP Chemical Perturbation Consensus Signatures
Set type: small molecule perturbation
Association: gene-small molecule associations by differential expression of gene following small molecule perturbation
Measurement: gene expression by L1000 assay

Increased expression (4):
TUBB6, E2F2, PRKCH, PPP1R13B

Decreased expression (4):
SNAP25, STAP2, GATA3, CDC25B
